Set: BRD-K70895130
Species: Homo sapiens
Database: Harmonizome dataset LINCS L1000 CMAP Chemical Perturbation Consensus Signatures
Set type: small molecule perturbation
Association: gene-small molecule associations by differential expression of gene following small molecule perturbation
Measurement: gene expression by L1000 assay

Increased expression (179):
RARRES2, ABCG4, TUSC2, MFF, SLC25A23, MADCAM1, CD1C, HOXA11, PRSS23, HIF3A, AOC4P, GEMIN7, CDH3, NDUFA3, PUDP, PAAF1, CARD8, SLF2, CHRNA2, ARHGAP15, NDUFA7, CRYZL1, TCAP, WNT8B, PSME1,
FBXO40, COMMD9, PTGS1, ZNF16, HERC6, HS1BP3, PLEK, CTSS, LILRA4, OCA2, PLN, CD86, HCLS1, PTGES2, BIRC7, CDKL2, GAMT, STIMATE, RUVBL2, ST20, ADGRF1, STARD13, GATA2, ATOX1, ST6GALNAC2,
CRYGD, TSPY1, MYBPC3, CLDN10, JADE3, MYCL, POP4, CDH6, BORA, TSPAN12, ASMTL, PFDN1, CAPN3, GTF3A, ALPK3, SEC11A, COPS2, CCN3, ZFTRAF1, C3, SSNA1, CCKBR, GDF2, MRPS11, COMMD4,
MEIS2, MARCHF2, RFX2, LSM4, HOXA3, HLA-DRA, TM7SF3, CYP2W1, CUEDC2, CD48, CCDC69, NHEJ1, SLC18A3, CASP1, HCFC1R1, APOBEC3F, SLC24A3, RAD54B, LSM2, TYR, ABCC4, ENTPD1, CAPN11, CCDC51, HTR3A,
MOSPD3, RTF2, DOLPP1, IMPDH2, ZNF536, RRAS, NPY, HTR2B, REEP2, GPER1, LY6D, GEMIN6, CCP110, DHX57, NDUFS3, CCDC57, C2CD2, PHYHIP, VAPB, HLA-DRB1, PRDX6, PSMC1, OSGIN1, ADAM19, HRH2,
RUNDC3B, MYL3, OR51E2, ATP5MC1, NPEPL1, LBR, FES, POU2F2, SEMA3B, R3HCC1, SPON1, MSLN, MRPL57, NDUFB7, LIN7B, SP140, SEPTIN8, SNRPD2, MSMB, POFUT1, EML1, PTCRA, CENPX, ASPN, ZC3H4,
IFI27, MRPL23, LARGE1, NIPSNAP1, GID8, SRI, MYBPC1, KLK6, SLC7A10, INCENP, PLPPR4, PSMD14, ENTPD2, ZFP64, IKZF4, SCAND2P, PRR34, SCUBE2, METTL2B, LETM1, CENPO, BCAS1, STXBP6, NPHS1, TUBA4B,
SLC45A2, CTSH, PKD2L1, NPRL2

Decreased expression (213):
CLASRP, ST3GAL1, MAPK8IP3, FOXI1, HAPLN1, CDON, ENG, ARSJ, ZFP36, ACAN, MAN1C1, ATP6V0A4, DUSP6, SLC36A1, BAIAP2L2, BSDC1, TNFAIP1, CABIN1, MMP20, ADD2, JARID2, DDX5, RPS6KA6, GNAT3, ZNF573,
RNF24, SEMG1, FHOD1, LSG1, LPAR2, KDM6B, APP, NCOR1, COL11A2, HGF, NEUROD1, ALAS1, COL6A1, RAB7A, SUN1, MINK1, DMP1, IGFBP1, TIMP4, ITGA10, NPC1L1, RGS17, NOVA1, LCAT, VEGFA,
IL11, TRIB1, GRB14, CCDC93, AKR1D1, LRRC31, STEAP3, CMKLR2, TAF7L, GSE1, SCPEP1, DUSP2, EN1, MID1IP1, SLCO1B3, RGS16, NONO, IFNA5, PTK2B, GCKR, LRRC8B, HS3ST3B1, NEAT1, USP27X, AFAP1,
FOXA2, MAP1B, SLC2A3, NDFIP1, BCL3, CLCNKB, EFS, TVP23B, TFAP2B, TRPC5, DENND4A, VASH2, RANBP2, CCNI, TACR1, LUC7L3, ECT2, COLGALT2, ZMIZ1, GTF2H2B, PCSK1, CETP, TSPAN2, POU2F3, GNG13,
NSUN7, SMC3, HERC2P3, ANKRD12, SLC20A1, MBTPS1, JUNB, SLC22A1, NRXN3, SYCE1L, ANK3, HRH4, LCOR, TENT4A, ZNF471, PRPF3, TCP10L3, PKD1, PRMT8, TPST2, DGCR8, GCGR, HBB, TGOLN2, ZXDC,
ITGA5, GRIN2A, COL1A1, FAM13A, GABRB3, PADI4, RFPL1, ZFP69B, KPNA6, CYP3A43, NTRK2, TRPC4, GYPA, STIM1, ETV1, BCLAF1, PROX1, PLXNA1, GABRA6, SPG7, SH2B1, KRTAP9-9, LTB4R, CENPT, CDC25B,
LIF, PLAAT1, GRAMD1B, ITGA9, WLS, COLEC10, BCOR, ASB1, PLAUR, SPRED2, FGFR1, KRT35, PDS5A, SUSD6, SMAD5-AS1, IL6, LDLRAP1, CHRNB4, MED14, SEMG2, FUT9, SH3BGRL3, TESK1, MAU2, OPN1SW,
CD34, CAMTA2, B4GALT3, KIFBP, ADAM15, MAP2K7, SEC24D, GS1-600G8.3, USP10, FUS, LOC155060, RCVRN, PTPN14, SF3A1, LAMA3, FAM169A, BPI, MBD4, TAT, SPO11, ZNF695, PCYT1B, NUMB, RGS3, KIRREL1,
C1GALT1, EPHB3, DSP, NUP62CL, TRA2B, EFHD2, CSNK1D, ACAP2, RASA1, PTPRZ1, ZNF654, MORC3, BMP6
